LJP005 SKBR3 3H-withaferin-a-3.33
Homo sapiens, Enrichr library LINCS L1000 Chem Pert

Set type: genes differentially expressed after treatment with a drug or compound
Resource: https://clue.io/

Up-regulated or higher (133):
- ADM (adrenomedullin)
- AKAP12 (A-kinase anchoring protein 12)
- ARC (activity regulated cytoskeleton associated protein)
- ARID4B (AT-rich interaction domain 4B)
- ARID5B (AT-rich interaction domain 5B)
- ASNS (asparagine synthetase (glutamine-hydrolyzing))
- ATF3 (activating transcription factor 3)
- AVPI1 (arginine vasopressin induced 1)
- BAG3 (BAG cochaperone 3)
- BTG2 (BTG anti-proliferation factor 2)
- CCN1 (cellular communication network factor 1)
- CCN2 (cellular communication network factor 2)
- CD55 (CD55 molecule (Cromer blood group))
- CD69 (CD69 molecule)
- CDKN1A (cyclin dependent kinase inhibitor 1A)
- CDKN1C (cyclin dependent kinase inhibitor 1C)
- CHAC1 (ChaC glutathione specific gamma-glutamylcyclotransferase 1)
- CHIC2 (cysteine rich hydrophobic domain 2)
- CHMP1B (charged multivesicular body protein 1B)
- CHORDC1 (cysteine and histidine rich domain containing 1)
- CITED2 (Cbp/p300 interacting transactivator with ED-rich tail 2)
- CKS2 (CDC28 protein kinase regulatory subunit 2)
- COL9A3 (collagen type IX alpha 3 chain)
- CRCT1 (cysteine rich C-terminal 1)
- CRYAB (crystallin alpha B)
- CTH (cystathionine gamma-lyase)
- CXCL12 (C-X-C motif chemokine ligand 12)
- DDIT3 (DNA damage inducible transcript 3)
- DDIT4 (DNA damage inducible transcript 4)
- DLC1 (DLC1 Rho GTPase activating protein)
- DNAJA1 (DnaJ heat shock protein family (Hsp40) member A1)
- DNAJB1 (DnaJ heat shock protein family (Hsp40) member B1)
- DNAJB2 (DnaJ heat shock protein family (Hsp40) member B2)
- DNAJB4 (DnaJ heat shock protein family (Hsp40) member B4)
- DUSP1 (dual specificity phosphatase 1)
- DUSP2 (dual specificity phosphatase 2)
- DUSP5 (dual specificity phosphatase 5)
- EFNB2 (ephrin B2)
- EGR1 (early growth response 1)
- EGR2 (early growth response 2)
- EGR3 (early growth response 3)
- EZR (ezrin)
- FOSB (FosB proto-oncogene, AP-1 transcription factor subunit)
- FOSL1 (FOS like 1, AP-1 transcription factor subunit)
- FOSL2 (FOS like 2, AP-1 transcription factor subunit)
- FOXO3 (forkhead box O3)
- FTH1 (ferritin heavy chain 1)
- GADD45B (growth arrest and DNA damage inducible beta)
- GEM (GTP binding protein overexpressed in skeletal muscle)
- GULP1 (GULP PTB domain containing engulfment adaptor 1)
- HBEGF (heparin binding EGF like growth factor)
- HBP1 (HMG-box transcription factor 1)
- HMGCS1 (3-hydroxy-3-methylglutaryl-CoA synthase 1)
- HMOX1 (heme oxygenase 1)
- HSP90AA1 (heat shock protein 90 alpha family class A member 1)
- HSPA13 (heat shock protein family A (Hsp70) member 13)
- HSPA1A (heat shock protein family A (Hsp70) member 1A)
- HSPA2 (heat shock protein family A (Hsp70) member 2)
- HSPA6 (heat shock protein family A (Hsp70) member 6)
- HSPA8 (heat shock protein family A (Hsp70) member 8)
- HSPB8 (heat shock protein family B (small) member 8)
- HSPD1 (heat shock protein family D (Hsp60) member 1)
- HSPE1 (heat shock protein family E (Hsp10) member 1)
- HSPH1 (heat shock protein family H (Hsp110) member 1)
- IER2 (immediate early response 2)
- IER3 (immediate early response 3)
- IER5 (immediate early response 5)
- IFI27 (interferon alpha inducible protein 27)
- IFRD1 (interferon related developmental regulator 1)
- INSIG1 (insulin induced gene 1)
- JMJD6 (jumonji domain containing 6, arginine demethylase and lysine hydroxylase)
- JUN (Jun proto-oncogene, AP-1 transcription factor subunit)
- JUNB (JunB proto-oncogene, AP-1 transcription factor subunit)
- JUND (JunD proto-oncogene, AP-1 transcription factor subunit)
- KDM3A (lysine demethylase 3A)
- KLF2 (KLF transcription factor 2)
- KLF4 (KLF transcription factor 4)
- KLF6 (KLF transcription factor 6)
- KLK10 (kallikrein related peptidase 10)
- LBH (LBH regulator of Wnt signaling pathway)
- LDLR (low density lipoprotein receptor)
- MAFB (MAF bZIP transcription factor B)
- MAFF (MAF bZIP transcription factor F)
- MCL1 (MCL1 apoptosis regulator, BCL2 family member)
- MEF2C (myocyte enhancer factor 2C)
- NEFM (neurofilament medium chain)
- NFIL3 (nuclear factor, interleukin 3 regulated)
- NR4A1 (nuclear receptor subfamily 4 group A member 1)
- NR4A2 (nuclear receptor subfamily 4 group A member 2)
- NR4A3 (nuclear receptor subfamily 4 group A member 3)
- NRIP1 (nuclear receptor interacting protein 1)
- NTRK2 (neurotrophic receptor tyrosine kinase 2)
- OSER1 (oxidative stress responsive serine rich 1)
- PELI1 (pellino E3 ubiquitin protein ligase 1)
- PER1 (period circadian regulator 1)
- PFKFB3 (6-phosphofructo-2-kinase/fructose-2,6-biphosphatase 3)
- PHLDA1 (pleckstrin homology like domain family A member 1)
- PMAIP1 (phorbol-12-myristate-13-acetate-induced protein 1)
- PPBP (pro-platelet basic protein)
- PPP1R15A (protein phosphatase 1 regulatory subunit 15A)
- PRKCB (protein kinase C beta)
- PSAT1 (phosphoserine aminotransferase 1)
- PTN (pleiotrophin)
- PTP4A1 (protein tyrosine phosphatase 4A1)
- RAPGEF2 (Rap guanine nucleotide exchange factor 2)
- RGS1 (regulator of G protein signaling 1)
- RHOB (ras homolog family member B)
- RND3 (Rho family GTPase 3)
- SERPINB9 (serpin family B member 9)
- SERTAD2 (SERTA domain containing 2)
- SIAH2 (siah E3 ubiquitin protein ligase 2)
- SIK1 (salt inducible kinase 1)
- SLC2A3 (solute carrier family 2 member 3)
- SLC3A2 (solute carrier family 3 member 2)
- SLC7A11 (solute carrier family 7 member 11)
- SOCS3 (suppressor of cytokine signaling 3)
- STC2 (stanniocalcin 2)
- STK17A (serine/threonine kinase 17a)
- SWAP70 (switching B cell complex subunit SWAP70)
- SYBU (syntabulin)
- TIPARP (TCDD inducible poly(ADP-ribose) polymerase)
- TLE4 (TLE family member 4, transcriptional corepressor)
- TRIB1 (tribbles pseudokinase 1)
- TSC22D2 (TSC22 domain family member 2)
- TSC22D3 (TSC22 domain family member 3)
- TUFT1 (tuftelin 1)
- UGDH (UDP-glucose 6-dehydrogenase)
- USP6NL (USP6 N-terminal like)
- VEGFA (vascular endothelial growth factor A)
- WEE1 (WEE1 G2 checkpoint kinase)
- ZFAND5 (zinc finger AN1-type containing 5)
- ZFP36 (ZFP36 zinc finger CCCH-type)
- ZFP36L1 (ZFP36 like 1 zinc finger CCCH-type)

Down-regulated or lower (49):
ECI1, CBR3, HES1, COL4A5, POSTN, LRIG1, SDC2, C3, COMT, ZMYND11, SORL1, CCR5, GPRC5B, MAPKAPK3, CD9, NFKBIA, BTBD1, OLFM4, IMP3, LTF, COG7, TNFSF10, MTSS1, AHSG, APOD,
CA12, GOLGA8A, APOH, MPZL2, AKAP1, HP, CPE, CFB, SPON1, CCL5, HIGD2A, GYG1, F5, SERPINF1, LGALS1, NFIB, AGT, ASPH, MICAL2, TACSTD2, ZIC1, SPARC, S100A9, TF
